# Amikacin-82 mg/kg in Saline-Rat-Bone marrow-3d

Organism: Rattus norvegicus
Source: Enrichr library DrugMatrix
Set type: genes differentially expressed in rat or human cells and tissues after a compound
Resource: https://ntp.niehs.nih.gov/drugmatrix/

Up-regulated or higher (325):
Abtb1, Acly, Acp5, Acsm2, Acta1, Acta2, Adgre5, Adora3, Adra1b, Akt1, Alox15, Alox5ap, Anxa1, Apobec1, Arap1, Arhgap27, Arhgap45, Arid5a, Arpc1b, Asb8, Asxl1, Atp2b1, Atp5mc2, Atp5mf, Baat,
Bach1, Banf1, Blzf1, Bmi1, Bpgm, Bri3, Bst1, Bud23, C1qa, C1qb, C1qc, Calm2, Calm3, Capg, Capn15, Cbll1, Cbln2, Ccl6, Cd36, Cd44, Cd63, Cd74, Cdh1, Cep85, Cfl1,
Cggbp1, Chd3, Chordc1, Chst10, Chst12, Ckap5, Cma1, Cmtm7, Cndp1, Cnot9, Col1a1, Cops9, Cox5a, Coxfa4l3, Creb1, Ctbp1, Ctdsp1, Ctss, Cuta, Cxcl12, Cyb5a, Dapk1, Dcph1, Ddx39a, Ddx54,
Degs1, Desi2, Dgat2, Dhrs1, Dnajc3, Dnase1l3, Dock8, Dstn, Dusp2, Dusp7, Dut, Eef1g, Eif3g, Eif3h, Eif4a1, Emc3, Emc6, Etnk1, F5, Faap24, Fam117a, Fam193b, Fancd2, Fbxw11, Fcgrt,
Fcna, Fermt3, Fgl2, Fkbp5, Flna, Fmnl1, Foxa3, Furin, Gda, Ghdc, Glb1, Glod5, Gmfg, Gsta2, Gtpbp2, Gusb, H2ax, Hmbs, Hmga2, Hmgb2, Hmox1, Hopx, Hrg, Hsbp1, Iapp,
Ibsp, Id2, Ifngr1, Igfbp5, Ilk, Inhbe, Irf9, Itm2c, Jchain, Jtb, Kbtbd2, Kcna2, Kcnn4, Kdelr1, Khk, Klf6, Pnp, Kmt2b, Lage3, Lamtor2, Lcn2, Lcp1, Ldha, Ldhal1, Lgals3,
Lgals3bp, Lig4, Limd2, Lmnb1, LOC120101643, LOC366772, LOC682398, Lrg1, Lsm12, Ltap1, Lypla2, Lyz2, Mag, Manf, Map2k5, Mapkapk5, Marchf6, Mdc1, Med1, Med24, Mgat3, Mgst1, Mmp14, Mmp2, Mmp9,
Morc3, Mpst, Mrfap1, Mrps5, Msrb1, Myh9, Ncln, Ndel1, Ndufa3, Ndufb11, Ndufb7, Ndufb8, Ndufs7, Nedd4, Nedd8, Nisch, Nkg7, Nlgn2, Notch2, Npc2, Nptxr, Npy, Npy4r, Numa1, Oas1k,
Orai1, Orm1, Os9, Ostf1, Pabir1, Pcolce, Pcyt1a, Pdlim1, Pecr, Per1, Perp, Pgap6, Pglyrp1, Phf2, Phospho1, Pi4kb, Pik3cd, Pklr, Plbd1, Pld2, Plec, Plpp6, Pms2, Popdc2, Ppp1cc,
Ppp1r18, Ppp1r21, Ppp4r1, Ppp4r3a, Prf1, Prg2, Prph, Prpsap2, Psenen, Psmd2, Ptpa, Ptpn18, Pts, Rab24, Rab27a, Rab8b, Rack1, Ranbp9, Rasa3, RGD1561181, Rgs19, Rhbdd3, Rnaset2, Rnf139, Rpl10,
Rpl29, Rpl32, Rpl6, Rps11, Rps15, Rps3a, Rps7-ps20, Rrp7a, Sae1, Sars1, Scn4a, Sctr, Sdf2l1, Septin5, Serpini2, Sert1, Sgf29, Sgta, Sh3bgrl3, Shisa5, Shmt2, Slc14a2, Slc16a3, Slc25a3, Slpi,
Sltm, Smad5, Smim8, Smpd1, Sp140, Sparc, Spcs3, Sptbn1, Srgn, Stk38, Stmp1, Stxbp5, Tacr1, Taldo1, Tbce, Tent4b, Tgoln2, Tle5, Tln1, Tmcc2, Tmed10, Tmed2, Tmed9, Tmem223, Tmem50a,
Tnc, Tnf, Tpt1, Trak2, Trappc2l, Tsc22d1, Ttyh3, Tuba1b, Txnip, Tyrobp, Ubqln4, Unc45a, Uqcrh, Vcam1, Vim, Vps25, Vps51, Vsir, Vwf, Xpo7, Ybx3, Ypel3, Ypel4, Zfp36l2, Zmat2

Down-regulated or lower (275):
Acadl Acadm Actl6a Adprs Ak2 Akr1a1 Alas2 Ankmy2 Ankrd13c Anp32a Anp32e Ap1s2 Ap2m1 Apoe Apoo Arhgap11a Arl2bp Arl5c Arl8b Arpc1a Atosb Atp5f1a Atp5mc3 B3GNT1 Babam2
Bcas2 Bckdhb Bnip3l Bola3 Brd7 Bsdc1 Btf3 C1qbp Camk1 Cbx5 Ccni Cd37 Cd53 Cdc42 Cdc5l Cdipt Cdk1 Cdv3l1 Ciao2b Cisd1 Cited4 Clec4a3 Clns1a Cnot10 Cnot8
Cnppd1 Commd8 Cotl1 Cox7a2l Cox7b Cpeb4 Creg1 Csde1 Csrp1 Ctnnal1 Cxxc5 Ddx1 Ddx6 Dhrs11 Dnajc9 Eef1b2 Eif2s2 Eif4e Eif5 Emb Emg1 Etf1 Fam98b Fbl Fbxl5
Fbxo7 Fcnb Fech Fen1 Fth1 Fundc1 Fzd5 Gadd45a Gars1 Gata1 Gclm Glul Gnb1 Gpbp1 Gpcpd1 Grk2 Gspt1 H1f0 Haus4 Hbs1l Hck Hdgfl2 Hexa Hipk1 HIST1H4B
Hmgb1 Hmgn1 Hmgn3 Hnrnpa1 Hnrnpf Hnrnpk Hnrnpm Hprt1 Hspa5 Hspa8 Hspe1 Ifit1 Inpp5d Ints14 Ip6k1 Isca1 Isy1 Kel Kgd4 Kmt5a Lamp1 Larp4b Lcp2 LOC685548 Lsm14a
Lsm5 Lsp1 Lyl1 Maf1 Mast3 Mat2b Mier1 Minpp1 Mknk1 Mkrn1 Mrpl21 Mrpl28 Mrps33 Mrps7 Mta2 Mthfd2 Nap1l4 Ndufa5 Nek7 Nfe2 Cbfb Nme2 Nploc4 Npm1 Nsun2
Nup210 Nup88 Nup93 Nxt1 Pacc1 Pan3 Papola Pcbp1 Pde6d Pdia3 Pgk1 Pitpnb Pkib Plrg1 Sag Pnrc2 Pola2 Ppp1cb Prc1 Prdx2 Prkag1 Prkdc Prps1 Psma1 Psma2
Psma4 Psma5 Psma6 Psmb3 Psmb7 Psmc1 Psmc2 Psmd13 Psmg1 Tep1 Ptp4a3 Puf60 Pum3 Rab6a Racgap1 Ran Rbbp6 Rbbp7 Rbis Rbm3 Rbm39 Rbm8a Rcor1 Rec114 Rexo2
RGD1564906 Rgs2 Rhot1 Rmnd5a Rnf10 Rnps1 Rpia Rpl10a Rpl12 Rpl13a Rpl21 Rpl23 Rps17 Rps19 Rps20 Rps6 Rps8 Rpsa Rraga Rsad2 S100a4 S100a9 Samm50 Sdcbp Sdhb
Serbp1 Serp1 Sf3b2 Slc30a9 Slc4a1 Snrnp27 Snw1 Snx15 Snx27 Snx3 Sod2 Sphk1 Srrm2 Srsf11 Srsf5 Ssr1 Stmn1 Sub1 Swi5 Tbca Tcp1 Tcp11l2 Tfrc Tmem14c Tmem183a
Tmem256 Tomm22 Top1 Trir Tsen34 Tspan3 Tubb4b Tubb5 Uba2 Ubl3 Ubl4a Ubqln1 Ucp2 Urah Urod Use1 Usp32 Vdac2 Wbp2 Ywhah Zbtb7a Zfand6 Zfp330 Zfp414 Zfx
